# Fostamatinib (disodium hexahydrate)_NCI-H661

Organism: Homo sapiens
Source: Harmonizome dataset Tahoe Therapeutics Tahoe 100M Perturbation Atlas
Set type: drug perturbation
Association: gene-drug perturbation associations by differential expression of gene following drug perturbation
Measurement: gene expression by RNA-seq

Fostamatinib (disodium hexahydrate) perturbation in NCI-H661 cell line (Tahoe Therapeutics)

Increased expression (100):
- ZNF292 (zinc finger protein 292)
- PTMA (prothymosin alpha)
- IMMP2L (inner mitochondrial membrane peptidase subunit 2)
- USP3 (ubiquitin specific peptidase 3)
- PABPC1 (poly(A) binding protein cytoplasmic 1)
- ERBB4 (erb-b2 receptor tyrosine kinase 4)
- H1-4 (H1.4 linker histone, cluster member)
- SPAG9 (sperm associated antigen 9)
- WDR43 (WD repeat domain 43)
- NPM1 (nucleophosmin 1)
- HNRNPA2B1 (heterogeneous nuclear ribonucleoprotein A2/B1)
- VAPA (VAMP associated protein A)
- CDC73 (cell division cycle 73)
- HSP90AB1 (heat shock protein 90 alpha family class B member 1)
- ZC3HAV1 (zinc finger CCCH-type containing, antiviral 1)
- HNRNPU (heterogeneous nuclear ribonucleoprotein U)
- UBE2D3 (ubiquitin conjugating enzyme E2 D3)
- THBS1 (thrombospondin 1)
- CCNL1 (cyclin L1)
- MKLN1 (muskelin 1)
- ACTG1 (actin gamma 1)
- ILF3 (interleukin enhancer binding factor 3)
- SRPK2 (SRSF protein kinase 2)
- NCKAP1 (NCK associated protein 1)
- NCOR1 (nuclear receptor corepressor 1)
- FXR1 (FMR1 autosomal homolog 1)
- LHFPL6 (LHFPL tetraspan subfamily member 6)
- TPM3 (tropomyosin 3)
- KMT2E (lysine methyltransferase 2E (inactive))
- ZFAND3 (zinc finger AN1-type containing 3)
- ARHGAP21 (Rho GTPase activating protein 21)
- XPR1 (xenotropic and polytropic retrovirus receptor 1)
- HSP90AA1 (heat shock protein 90 alpha family class A member 1)
- TCEA1 (transcription elongation factor A1)
- TRPS1 (transcriptional repressor GATA binding 1)
- ZEB2 (zinc finger E-box binding homeobox 2)
- PDS5B (PDS5 cohesin associated factor B)
- RHEB (Ras homolog, mTORC1 binding)
- MRPS30 (mitochondrial ribosomal protein S30)
- ADGRL3 (adhesion G protein-coupled receptor L3)
- TMSB4X (thymosin beta 4 X-linked)
- CNOT4 (CCR4-NOT transcription complex subunit 4)
- BCLAF1 (BCL2 associated transcription factor 1)
- FIGN (fidgetin, microtubule severing factor)
- PRKDC (protein kinase, DNA-activated, catalytic subunit)
- STRN (striatin)
- NAMPT (nicotinamide phosphoribosyltransferase)
- CORO1C (coronin 1C)
- DMXL1 (Dmx like 1)
- HSPH1 (heat shock protein family H (Hsp110) member 1)
- ZNF451 (zinc finger protein 451)
- PLEKHF2 (pleckstrin homology and FYVE domain containing 2)
- ABL2 (ABL proto-oncogene 2, non-receptor tyrosine kinase)
- H1-2 (H1.2 linker histone, cluster member)
- ARL6IP1 (ARL6 interacting reticulophagy regulator 1)
- SMG7 (SMG7 nonsense mediated mRNA decay factor)
- CENPE (centromere protein E)
- BNC2 (basonuclin zinc finger protein 2)
- OSBPL9 (oxysterol binding protein like 9)
- SYNCRIP (synaptotagmin binding cytoplasmic RNA interacting protein)
- BIRC2 (baculoviral IAP repeat containing 2)
- PRKAA1 (protein kinase AMP-activated catalytic subunit alpha 1)
- DNMBP (dynamin binding protein)
- USP25 (ubiquitin specific peptidase 25)
- SMAP1 (small ArfGAP 1)
- MB21D2 (Mab-21 domain containing 2)
- FAM168A (family with sequence similarity 168 member A)
- SEMA3E (semaphorin 3E)
- SLMAP (sarcolemma associated protein)
- WDR75 (WD repeat domain 75)
- SOX5 (SRY-box transcription factor 5)
- CENPC (centromere protein C)
- BAG4 (BAG cochaperone 4)
- DDAH1 (dimethylarginine dimethylaminohydrolase 1)
- FCHSD2 (FCH and double SH3 domains 2)
- CSDE1 (cold shock domain containing E1)
- MEMO1 (mediator of cell motility 1)
- UBR5 (ubiquitin protein ligase E3 component n-recognin 5)
- KIF5B (kinesin family member 5B)
- IGF1R (insulin like growth factor 1 receptor)
- TRAK1 (trafficking kinesin protein 1)
- CXADR (CXADR cell adhesion molecule)
- DENND4A (DENN domain containing 4A)
- USP24 (ubiquitin specific peptidase 24)
- CNOT2 (CCR4-NOT transcription complex subunit 2)
- ADAR (adenosine deaminase RNA specific)
- NARS1 (asparaginyl-tRNA synthetase 1)
- DHX15 (DEAH-box helicase 15)
- SUCO (SUN domain containing ossification factor)
- EXT1 (exostosin glycosyltransferase 1)
- OTUD6B (OTU deubiquitinase 6B)
- CPA6 (carboxypeptidase A6)
- MARCHF6 (membrane associated ring-CH-type finger 6)
- SUPT5H (SPT5 homolog, DSIF elongation factor subunit)
- AKT3 (AKT serine/threonine kinase 3)
- ECT2 (epithelial cell transforming 2)
- CAP1 (cyclase associated actin cytoskeleton regulatory protein 1)
- ABI1 (abl interactor 1)
- CDC37 (cell division cycle 37, HSP90 cochaperone)
- HNRNPH1 (heterogeneous nuclear ribonucleoprotein H1)

Decreased expression (100):
- HSP90B1 (heat shock protein 90 beta family member 1)
- COL11A1 (collagen type XI alpha 1 chain)
- GAPDH (glyceraldehyde-3-phosphate dehydrogenase)
- CDH6 (cadherin 6)
- TMSB10 (thymosin beta 10)
- RPS6 (ribosomal protein S6)
- UACA (uveal autoantigen with coiled-coil domains and ankyrin repeats)
- RPLP1 (ribosomal protein lateral stalk subunit P1)
- RPL23 (ribosomal protein L23)
- RPL35A (ribosomal protein L35a)
- PHIP (PHIP subunit of CUL4-Ring ligase complex)
- CADM2 (cell adhesion molecule 2)
- RPS8 (ribosomal protein S8)
- HSPA5 (heat shock protein family A (Hsp70) member 5)
- RALGAPA1 (Ral GTPase activating protein catalytic subunit alpha 1)
- MEIS2 (Meis homeobox 2)
- RPLP0 (ribosomal protein lateral stalk subunit P0)
- YBX1 (Y-box binding protein 1)
- PRELID2 (PRELI domain containing 2)
- STRN3 (striatin 3)
- NTM (neurotrimin)
- RPS16 (ribosomal protein S16)
- LPIN2 (lipin 2)
- PGK1 (phosphoglycerate kinase 1)
- VIM (vimentin)
- PEG10 (paternally expressed 10)
- LDHA (lactate dehydrogenase A)
- NCOR2 (nuclear receptor corepressor 2)
- TPT1 (tumor protein, translationally-controlled 1)
- POTEF (POTE ankyrin domain family member F)
- CITED2 (Cbp/p300 interacting transactivator with ED-rich tail 2)
- CSNK1A1 (casein kinase 1 alpha 1)
- MARCKS (myristoylated alanine rich protein kinase C substrate)
- PDIA3 (protein disulfide isomerase family A member 3)
- RAD51B (RAD51 paralog B)
- ADGRV1 (adhesion G protein-coupled receptor V1)
- EIF1 (eukaryotic translation initiation factor 1)
- CTNNA2 (catenin alpha 2)
- PFN1 (profilin 1)
- HCN1 (hyperpolarization activated cyclic nucleotide gated potassium channel 1)
- RPS4X (ribosomal protein S4 X-linked)
- CDH19 (cadherin 19)
- SCD (stearoyl-CoA desaturase)
- CHD1 (chromodomain helicase DNA binding protein 1)
- SNX6 (sorting nexin 6)
- LSM14A (LSM14A mRNA processing body assembly factor)
- COL1A2 (collagen type I alpha 2 chain)
- SEPTIN7 (septin 7)
- SLC2A3 (solute carrier family 2 member 3)
- TBL1X (transducin beta like 1 X-linked)
- PCLO (piccolo presynaptic cytomatrix protein)
- FNDC3B (fibronectin type III domain containing 3B)
- ENO1 (enolase 1)
- BACH2 (BACH transcriptional regulator 2)
- RPS19 (ribosomal protein S19)
- PARD3B (par-3 family cell polarity regulator beta)
- ERO1A (endoplasmic reticulum oxidoreductase 1 alpha)
- SF3B1 (splicing factor 3b subunit 1)
- TUBA1B (tubulin alpha 1b)
- MED12L (mediator complex subunit 12L)
- PPDPF (pancreatic progenitor cell differentiation and proliferation factor)
- HECTD1 (HECT domain E3 ubiquitin protein ligase 1)
- CALR (calreticulin)
- LOC112694756 (uncharaterized LOC112694756)
- CTNNA3 (catenin alpha 3)
- ARHGAP15 (Rho GTPase activating protein 15)
- TMTC2 (transmembrane O-mannosyltransferase targeting cadherins 2)
- HSPB1 (heat shock protein family B (small) member 1)
- KDM3A (lysine demethylase 3A)
- ATXN2 (ataxin 2)
- SRRM2 (serine/arginine repetitive matrix 2)
- AHNAK (AHNAK nucleoprotein)
- HMGB2 (high mobility group box 2)
- SREBF2 (sterol regulatory element binding transcription factor 2)
- POLR2A (RNA polymerase II subunit A)
- GARRE1 (granule associated Rac and RHOG effector 1)
- KDM5B (lysine demethylase 5B)
- ZFPM2 (zinc finger protein, FOG family member 2)
- FAT1 (FAT atypical cadherin 1)
- HNRNPA1 (heterogeneous nuclear ribonucleoprotein A1)
- FBXO17 (F-box protein 17)
- RBMS3 (RNA binding motif single stranded interacting protein 3)
- GNPDA1 (glucosamine-6-phosphate deaminase 1)
- ATRX (ATRX chromatin remodeler)
- SIPA1L3 (signal induced proliferation associated 1 like 3)
- TENM3 (teneurin transmembrane protein 3)
- NFKBIA (NFKB inhibitor alpha)
- DOCK5 (dedicator of cytokinesis 5)
- IRF2BP2 (interferon regulatory factor 2 binding protein 2)
- APLP2 (amyloid beta precursor like protein 2)
- ARID4B (AT-rich interaction domain 4B)
- NBEAL1 (neurobeachin like 1)
- FAM177A1 (family with sequence similarity 177 member A1)
- TSC22D2 (TSC22 domain family member 2)
- IGF2BP3 (insulin like growth factor 2 mRNA binding protein 3)
- CAVIN1 (caveolae associated protein 1)
- HMGB1 (high mobility group box 1)
- ARB2A (ARB2 cotranscriptional regulator A)
- TMBIM6 (transmembrane BAX inhibitor motif containing 6)
- RPS14 (ribosomal protein S14)
